Organism: Homo sapiens
Source: Enrichr library LINCS L1000 Chem Pert
Set type: genes differentially expressed after treatment with a drug or compound
Resource: https://clue.io/

Up-regulated or higher (6):
- ABHD6 (abhydrolase domain containing 6, acylglycerol lipase)
- CHAC1 (ChaC glutathione specific gamma-glutamylcyclotransferase 1)
- IGHM (immunoglobulin heavy constant mu)
- KCNJ12 (potassium inwardly rectifying channel subfamily J member 12)
- LHCGR (luteinizing hormone/choriogonadotropin receptor)
- PTK2B (protein tyrosine kinase 2 beta)

Down-regulated or lower (3):
ADH5, CLEC7A, ARID3B

Set: CPC006 A375 6H-BRD-K68548958-20.0
